# Differentially Expressed Genes In The Liver Of 10 Mon HD Q140 Mice Vs Q20 GSE78273

Organism: Mus musculus
Source: Enrichr library HDSigDB Mouse 2021
Set type: gene signatures collected for Huntington's disease research
Resource: https://www.hdinhd.org/

Genes (78):
Rbp1 Nfxl1 Capn6 Dpep1 Bco1 Mettl27 Dclk2 Adamtsl2 Ass1 Abcb11 Ccar1 Olfml3 Htra3 Smoc2 Esm1 Adamtsl3 Tnfrsf19 Ackr3 Fam180a Slc17a1 Rapgef4 Loxl1 Aass Tent5c Galnt11
Podn Cdip1 Gcc1 Adamts2 Cryl1 Col1a1 Gpx3 Slc51b Wnt4 Alg14 Srebf1 Creb3l2 Cdkn1a Il1r1 Hnf4a Pecr Slc25a22 Zbtb16 Mmp2 Eif4ebp3 Tcf21 Oat Pcsk9 R3hcc1l Mipol1
Stat3 Htra1 Pdgfb Tacc2 Map3k5 Cep85 Fbln5 Dpt Ccdc3 Gstm5 Wnt9b Rgs5 Tril Ugt1a9 Ltbp1 Ptgds Emp1 Slc1a5 Plin2 Gsta13 Ctif Tnxb Armcx4 Cth Wt1
Nr1i2 Mipep Lhx6

Study: GSE78273
